# methylbenzethonium chloride-4325

Organism: Homo sapiens
Source: Harmonizome dataset CMAP Signatures of Differentially Expressed Genes for Small Molecules
Set type: small molecule perturbation
Association: gene-small molecule associations by differential expression of gene following small molecule perturbation
Measurement: gene expression by microarray

Increased expression (100):
- ACRV1 (acrosomal vesicle protein 1)
- AMIGO2 (adhesion molecule with Ig like domain 2)
- ARHGEF2 (Rho/Rac guanine nucleotide exchange factor 2)
- ASNS (asparagine synthetase (glutamine-hydrolyzing))
- ATF3 (activating transcription factor 3)
- BIRC3 (baculoviral IAP repeat containing 3)
- C1orf116 (chromosome 1 open reading frame 116)
- CASP2 (caspase 2)
- CBS (cystathionine beta-synthase)
- CCNG2 (cyclin G2)
- CDH15 (cadherin 15)
- CDKN1A (cyclin dependent kinase inhibitor 1A)
- CEBPB (CCAAT enhancer binding protein beta)
- CEBPG (CCAAT enhancer binding protein gamma)
- CHAC1 (ChaC glutathione specific gamma-glutamylcyclotransferase 1)
- CHRNB1 (cholinergic receptor nicotinic beta 1 subunit)
- COPE (coat protein complex I subunit epsilon)
- CTH (cystathionine gamma-lyase)
- CXCL2 (C-X-C motif chemokine ligand 2)
- CXCL3 (C-X-C motif chemokine ligand 3)
- CXCL8 (C-X-C motif chemokine ligand 8)
- DDIT3 (DNA damage inducible transcript 3)
- DDIT4 (DNA damage inducible transcript 4)
- DNAJB9 (DnaJ heat shock protein family (Hsp40) member B9)
- DNAJC3 (DnaJ heat shock protein family (Hsp40) member C3)
- DUSP1 (dual specificity phosphatase 1)
- DUSP10 (dual specificity phosphatase 10)
- EDN1 (endothelin 1)
- EGR1 (early growth response 1)
- ELF3 (E74 like ETS transcription factor 3)
- EPAS1 (endothelial PAS domain protein 1)
- FOS (Fos proto-oncogene, AP-1 transcription factor subunit)
- GABARAPL1 (GABA type A receptor associated protein like 1)
- GPRC5A (G protein-coupled receptor class C group 5 member A)
- HBEGF (heparin binding EGF like growth factor)
- HERPUD1 (homocysteine inducible ER protein with ubiquitin like domain 1)
- HMGCS1 (3-hydroxy-3-methylglutaryl-CoA synthase 1)
- HMOX1 (heme oxygenase 1)
- HSP90B1 (heat shock protein 90 beta family member 1)
- HSPA6 (heat shock protein family A (Hsp70) member 6)
- IDS (iduronate 2-sulfatase)
- IL11 (interleukin 11)
- IL33R (interleukin 33 receptor)
- IL6 (interleukin 6)
- INHBA (inhibin subunit beta A)
- INSIG1 (insulin induced gene 1)
- IRS2 (insulin receptor substrate 2)
- KCNJ2 (potassium inwardly rectifying channel subfamily J member 2)
- KLF3 (KLF transcription factor 3)
- KLF4 (KLF transcription factor 4)
- KLF5 (KLF transcription factor 5)
- KLF6 (KLF transcription factor 6)
- KLHL24 (kelch like family member 24)
- KRT16 (keratin 16)
- KRT17 (keratin 17)
- KRT34 (keratin 34)
- LDLR (low density lipoprotein receptor)
- LOC157562
- MAFF (MAF bZIP transcription factor F)
- MARS1 (methionyl-tRNA synthetase 1)
- MMP10 (matrix metallopeptidase 10)
- MT1F (metallothionein 1F)
- MT1H (metallothionein 1H)
- MT1M (metallothionein 1M)
- NCOA3 (nuclear receptor coactivator 3)
- NEAT1 (nuclear paraspeckle assembly transcript 1)
- NPC1 (NPC intracellular cholesterol transporter 1)
- NR4A2 (nuclear receptor subfamily 4 group A member 2)
- NUPR1 (nuclear protein 1, transcriptional regulator)
- PAWR (pro-apoptotic WT1 regulator)
- PCK2 (phosphoenolpyruvate carboxykinase 2, mitochondrial)
- PDE4D (phosphodiesterase 4D)
- PIM1 (Pim-1 proto-oncogene, serine/threonine kinase)
- PMAIP1 (phorbol-12-myristate-13-acetate-induced protein 1)
- PPARD (peroxisome proliferator activated receptor delta)
- PPP1R15A (protein phosphatase 1 regulatory subunit 15A)
- PTGS2 (prostaglandin-endoperoxide synthase 2)
- PTPRR (protein tyrosine phosphatase receptor type R)
- RELB (RELB proto-oncogene, NF-kB subunit)
- REST (RE1 silencing transcription factor)
- RGS4 (regulator of G protein signaling 4)
- S100P (S100 calcium binding protein P)
- SAMD4A (sterile alpha motif domain containing 4A)
- SARM1 (sterile alpha and TIR motif containing 1)
- SAT1 (spermidine/spermine N1-acetyltransferase 1)
- SEC24D (SEC24 homolog D, COPII component)
- SERPINB2 (serpin family B member 2)
- SLC12A4 (solute carrier family 12 member 4)
- SLC25A36 (solute carrier family 25 member 36)
- SLC30A1 (solute carrier family 30 member 1)
- SLC7A11 (solute carrier family 7 member 11)
- STC1 (stanniocalcin 1)
- STC2 (stanniocalcin 2)
- TEP1 (telomerase associated protein 1)
- TGFB2 (transforming growth factor beta 2)
- TMEM176A (transmembrane protein 176A)
- TNFAIP3 (TNF alpha induced protein 3)
- TNFSF15 (TNF superfamily member 15)
- TRIB3 (tribbles pseudokinase 3)
- ZNF165 (zinc finger protein 165)

Decreased expression (99):
GRWD1, BTF3P12, POLL, RUSC2, ZNF480, CINP, ZNF358, NDP, MUC3B, FAM86C1P, LRRC20, GUCY1A1, GABBR1, CHST2, STAG3, ATAT1, EFHD2, PLEKHB1, PAQR6, PTPRU, PALMD, KDM5C, ARHGEF38, CISH, LRP3,
FBXO2, SCARA3, EDC4, P2RY6, PRR15L, OSGIN1, ADGRB2, BEX1, NLRX1, EN2, B3GALT4, SETD1A, DNAAF2, MCM10, KRT8P12, HOXC13, SLITRK5, MYO1F, MFGE8, ZNF668, GPRIN2, SLC25A22, SULT1B1, FSCN1, DBNDD1,
PAQR4, NFIX, MYLK, SUV39H1, C9orf40, MDFI, ACTC1, SARS2, CCDC106, ATG10, ITPKB, GEMIN4, ARHGEF16, DNAAF11, ZNF606, ZDHHC14, ZYX, CYP26B1, MAGEH1, AKR1B10, ZNF215, NABP2, PMPCA, C1orf56, ZNF41,
NPY1R, MAZ, APLP1, VN1R1, ACBD4, R3HCC1L, LRRC61, RRS1, EVPL, ACOX2, CENPB, RAD54L2, PLXNB3, PLK2, TNFRSF11A, TLN1, CCNE2, RBM38, HSPA2, E2F8, CTDP1, PIN1P1, CAPN15, MTERF1
